Gene set: CPC014 A375 6H-a-1065-10.0
Species: Homo sapiens
Database: Enrichr library LINCS L1000 Chem Pert
Set type: genes differentially expressed after treatment with a drug or compound
Resource: https://clue.io/

Up-regulated or higher (34):
- ABHD2 (abhydrolase domain containing 2, acylglycerol lipase)
- AGRN (agrin)
- AHCYL2 (adenosylhomocysteinase like 2)
- ALDH7A1 (aldehyde dehydrogenase 7 family member A1)
- ALG12 (ALG12 alpha-1,6-mannosyltransferase)
- ANAPC5 (anaphase promoting complex subunit 5)
- ASAH1 (N-acylsphingosine amidohydrolase 1)
- BTF3P11 (basic transcription factor 3 pseudogene 11)
- CACNB2 (calcium voltage-gated channel auxiliary subunit beta 2)
- CCDC91 (coiled-coil domain containing 91)
- CCNB1 (cyclin B1)
- CENPS (centromere protein S)
- CHRNG (cholinergic receptor nicotinic gamma subunit)
- CNOT8 (CCR4-NOT transcription complex subunit 8)
- DYRK1B (dual specificity tyrosine phosphorylation regulated kinase 1B)
- GNAI3 (G protein subunit alpha i3)
- GUF1 (GTP binding elongation factor GUF1)
- ITM2B (integral membrane protein 2B)
- NPM1 (nucleophosmin 1)
- NR2E3 (nuclear receptor subfamily 2 group E member 3)
- NRSN2 (neurensin 2)
- NRTN (neurturin)
- OR10J1 (olfactory receptor family 10 subfamily J member 1)
- PDE4DIP (phosphodiesterase 4D interacting protein)
- PPP1R14B (protein phosphatase 1 regulatory inhibitor subunit 14B)
- PVALB (parvalbumin)
- PVR (PVR cell adhesion molecule)
- RBPMS (RNA binding protein, mRNA processing factor)
- RFX1 (regulatory factor X1)
- SRGN (serglycin)
- TCF12 (transcription factor 12)
- TOR1AIP1 (torsin 1A interacting protein 1)
- ZSCAN18 (zinc finger and SCAN domain containing 18)
- ZSCAN2 (zinc finger and SCAN domain containing 2)

Down-regulated or lower (21):
AP3S2 ATXN7L1 BTD CAPRIN1 CCDC92 DAG1 EHD1 ELAC2 ELOVL6 EMC7 FKBP14 HLA-B HSD17B12 HSPH1 IFNA14 MCTP1 MELK PHGDH PIK3C2B TPM1 UBR7
